# Drospirenone_A-172

Organism: Homo sapiens
Source: Harmonizome dataset Tahoe Therapeutics Tahoe 100M Perturbation Atlas
Set type: drug perturbation
Association: gene-drug perturbation associations by differential expression of gene following drug perturbation
Measurement: gene expression by RNA-seq

Drospirenone perturbation in A-172 cell line (Tahoe Therapeutics)

Increased expression (100):
- TNIP1 (TNFAIP3 interacting protein 1)
- SERPINE1 (serpin family E member 1)
- MYH9 (myosin heavy chain 9)
- KCNMA1 (potassium calcium-activated channel subfamily M alpha 1)
- TRIO (trio Rho guanine nucleotide exchange factor)
- FBN1 (fibrillin 1)
- BHLHE40 (basic helix-loop-helix family member e40)
- PODXL (podocalyxin like)
- SOD2 (superoxide dismutase 2)
- DCBLD2 (discoidin, CUB and LCCL domain containing 2)
- APP (amyloid beta precursor protein)
- FNDC3B (fibronectin type III domain containing 3B)
- HLA-B (major histocompatibility complex, class I, B)
- SRRM2 (serine/arginine repetitive matrix 2)
- SPTBN1 (spectrin beta, non-erythrocytic 1)
- SQSTM1 (sequestosome 1)
- EEF2 (eukaryotic translation elongation factor 2)
- OPTN (optineurin)
- DST (dystonin)
- NFE2L1 (NFE2 like bZIP transcription factor 1)
- B2M (beta-2-microglobulin)
- ABCA1 (ATP binding cassette subfamily A member 1)
- COL1A2 (collagen type I alpha 2 chain)
- PLEC (plectin)
- AUTS2 (activator of transcription and developmental regulator AUTS2)
- FLNA (filamin A)
- C1D (C1D nuclear receptor corepressor)
- LOC112694756 (uncharaterized LOC112694756)
- SFTPA2 (surfactant protein A2)
- VEGFA (vascular endothelial growth factor A)
- SPTAN1 (spectrin alpha, non-erythrocytic 1)
- SLC6A6 (solute carrier family 6 member 6)
- FTH1 (ferritin heavy chain 1)
- OGA (O-GlcNAcase)
- NUMA1 (nuclear mitotic apparatus protein 1)
- NHS (NHS actin remodeling regulator)
- STEAP3 (STEAP3 metalloreductase)
- GPC6 (glypican 6)
- SLC22A23 (solute carrier family 22 member 23)
- NCOR2 (nuclear receptor corepressor 2)
- LOXL2 (lysyl oxidase like 2)
- ADAR (adenosine deaminase RNA specific)
- UBC (ubiquitin C)
- HIVEP2 (HIVEP zinc finger 2)
- BSG (basigin (Ok blood group))
- FLNB (filamin B)
- NAV2 (neuron navigator 2)
- STC1 (stanniocalcin 1)
- DBN1 (drebrin 1)
- NFKBIZ (NFKB inhibitor zeta)
- NONO (non-POU domain containing octamer binding)
- EIF4H (eukaryotic translation initiation factor 4H)
- DSCAM (DS cell adhesion molecule)
- ARHGEF10 (Rho guanine nucleotide exchange factor 10)
- DPYSL3 (dihydropyrimidinase like 3)
- IGF2R (insulin like growth factor 2 receptor)
- SEPTIN9 (septin 9)
- PRELID2 (PRELI domain containing 2)
- MPRIP (myosin phosphatase Rho interacting protein)
- MBNL2 (muscleblind like splicing regulator 2)
- SOX9 (SRY-box transcription factor 9)
- HLA-C (major histocompatibility complex, class I, C)
- P4HA2 (prolyl 4-hydroxylase subunit alpha 2)
- COL7A1 (collagen type VII alpha 1 chain)
- HUWE1 (HECT, UBA and WWE domain containing E3 ubiquitin protein ligase 1)
- MINK1 (misshapen like kinase 1)
- AHNAK2 (AHNAK nucleoprotein 2)
- CNOT12 (CCR4-NOT transcription complex subunit 12)
- CRIM1 (cysteine rich transmembrane BMP regulator 1)
- ITGA5 (integrin subunit alpha 5)
- DENND5A (DENN domain containing 5A)
- HDLBP (high density lipoprotein binding protein)
- SETD5 (SET domain containing 5)
- CNBP (CCHC-type zinc finger nucleic acid binding protein)
- PLXNA3 (plexin A3)
- ZMIZ1 (zinc finger MIZ-type containing 1)
- CEP250 (centrosomal protein 250)
- PICALM (phosphatidylinositol binding clathrin assembly protein)
- HNRNPU (heterogeneous nuclear ribonucleoprotein U)
- TMSB4X (thymosin beta 4 X-linked)
- CCL5 (C-C motif chemokine ligand 5)
- MAP4K4 (mitogen-activated protein kinase kinase kinase kinase 4)
- PFKP (phosphofructokinase, platelet)
- ADM (adrenomedullin)
- STAT1 (signal transducer and activator of transcription 1)
- TMOD1 (tropomodulin 1)
- ZBTB7C (zinc finger and BTB domain containing 7C)
- YWHAG (tyrosine 3-monooxygenase/tryptophan 5-monooxygenase activation protein gamma)
- MSN (moesin)
- CALR (calreticulin)
- GOLGA2 (golgin A2)
- SEPTIN2 (septin 2)
- BNIP3L (BCL2 interacting protein 3 like)
- YWHAQ (tyrosine 3-monooxygenase/tryptophan 5-monooxygenase activation protein theta)
- SMG1 (SMG1 nonsense mediated mRNA decay associated PI3K related kinase)
- ARRDC3 (arrestin domain containing 3)
- PIEZO1 (piezo type mechanosensitive ion channel component 1 (Er blood group))
- UAP1 (UDP-N-acetylglucosamine pyrophosphorylase 1)
- MIDEAS (mitotic deacetylase associated SANT domain protein)
- WDFY1 (WD repeat and FYVE domain containing 1)

Decreased expression (100):
- VIM (vimentin)
- ADAMTS6 (ADAM metallopeptidase with thrombospondin type 1 motif 6)
- GAPDH (glyceraldehyde-3-phosphate dehydrogenase)
- CDH13 (cadherin 13)
- KCNQ5 (potassium voltage-gated channel subfamily Q member 5)
- HSPA5 (heat shock protein family A (Hsp70) member 5)
- FN1 (fibronectin 1)
- ABI3BP (ABI family member 3 binding protein)
- S100A10 (S100 calcium binding protein A10)
- CACNA2D3 (calcium voltage-gated channel auxiliary subunit alpha2delta 3)
- SUCNR1 (succinate receptor 1)
- CCND1 (cyclin D1)
- PLAT (plasminogen activator, tissue type)
- SLC38A1 (solute carrier family 38 member 1)
- MAP1B (microtubule associated protein 1B)
- LOX (lysyl oxidase)
- EFNA5 (ephrin A5)
- HSP90B1 (heat shock protein 90 beta family member 1)
- TFPI (tissue factor pathway inhibitor)
- DGKG (diacylglycerol kinase gamma)
- FLT1 (fms related receptor tyrosine kinase 1)
- POTEF (POTE ankyrin domain family member F)
- LRRC17 (leucine rich repeat containing 17)
- DCLK2 (doublecortin like kinase 2)
- NUCKS1 (nuclear casein kinase and cyclin dependent kinase substrate 1)
- ASPH (aspartate beta-hydroxylase)
- SAMD9 (sterile alpha motif domain containing 9)
- TPM4 (tropomyosin 4)
- S100A6 (S100 calcium binding protein A6)
- CSTB (cystatin B)
- CD99 (CD99 molecule (Xg blood group))
- RPS6KA2 (ribosomal protein S6 kinase A2)
- PRSS23 (serine protease 23)
- MYADM (myeloid associated differentiation marker)
- HSP90AA1 (heat shock protein 90 alpha family class A member 1)
- DIRAS3 (DIRAS family GTPase 3)
- PTPN14 (protein tyrosine phosphatase non-receptor type 14)
- HS3ST3A1 (heparan sulfate-glucosamine 3-sulfotransferase 3A1)
- EGFR (epidermal growth factor receptor)
- COL3A1 (collagen type III alpha 1 chain)
- SPDL1 (spindle apparatus coiled-coil protein 1)
- SLC39A11 (solute carrier family 39 member 11)
- SMC4 (structural maintenance of chromosomes 4)
- ITGA2 (integrin subunit alpha 2)
- CENPF (centromere protein F)
- CALM2 (calmodulin 2)
- TUBB4B (tubulin beta 4B class IVb)
- PDIA3 (protein disulfide isomerase family A member 3)
- GNB4 (G protein subunit beta 4)
- PBX3 (PBX homeobox 3)
- LMNA (lamin A/C)
- FRMD4A (FERM domain containing 4A)
- SEPTIN7 (septin 7)
- SORBS2 (sorbin and SH3 domain containing 2)
- ALCAM (activated leukocyte cell adhesion molecule)
- TM4SF1 (transmembrane 4 L six family member 1)
- IL7R (interleukin 7 receptor)
- TPT1 (tumor protein, translationally-controlled 1)
- SERPINB6 (serpin family B member 6)
- SCD (stearoyl-CoA desaturase)
- IFI16 (interferon gamma inducible protein 16)
- ARL6IP1 (ARL6 interacting reticulophagy regulator 1)
- COL8A1 (collagen type VIII alpha 1 chain)
- KRT81 (keratin 81)
- RABGEF1 (RAB guanine nucleotide exchange factor 1)
- GNAS (GNAS complex locus)
- SIPA1L3 (signal induced proliferation associated 1 like 3)
- BMPR2 (bone morphogenetic protein receptor type 2)
- CEP170 (centrosomal protein 170)
- FMN2 (formin 2)
- YWHAB (tyrosine 3-monooxygenase/tryptophan 5-monooxygenase activation protein beta)
- S100A4 (S100 calcium binding protein A4)
- ZMYND8 (zinc finger MYND-type containing 8)
- RTN4 (reticulon 4)
- CUX1 (cut like homeobox 1)
- DEK (DEK proto-oncogene)
- KIAA1549L (KIAA1549 like)
- TAX1BP1 (Tax1 binding protein 1)
- ZNF217 (zinc finger protein 217)
- ACER3 (alkaline ceramidase 3)
- CAVIN1 (caveolae associated protein 1)
- HMGB1 (high mobility group box 1)
- MYL12A (myosin light chain 12A)
- SYTL3 (synaptotagmin like 3)
- AHNAK (AHNAK nucleoprotein)
- MEIS2 (Meis homeobox 2)
- IRF2BP2 (interferon regulatory factor 2 binding protein 2)
- MAPKAP1 (MAPK associated protein 1)
- IKBIP (IKBKB interacting protein)
- CANX (calnexin)
- BZW1 (basic leucine zipper and W2 domains 1)
- SASH1 (SAM and SH3 domain containing 1)
- CDK6 (cyclin dependent kinase 6)
- DIAPH3 (diaphanous related formin 3)
- PLXNA2 (plexin A2)
- RPS24 (ribosomal protein S24)
- RIGI (RNA sensor RIG-I)
- MTDH (metadherin)
- F3 (coagulation factor III, tissue factor)
- BRIP1 (BRCA1 interacting DNA helicase 1)
